Organism: Homo sapiens
Source: Enrichr library L1000 Kinase and GPCR Perturbations
Set type: genes differentially expressed after knockdown, knockout, mutation or overexpression of the named gene
Resource: https://clue.io/

Up-regulated or higher (300):
C22orf31, RPGRIP1, C11orf71, TMA7, GPATCH2, SERPINE1, ELAC2, DYM, LRRC61, OCA2, ZFHX2, CLCN7, HMGXB4, COL4A1, GSTO1, RMC1, SPTSSA, PRKCE, MYLIP, ITGB1, NAA15, CHN2, SLC38A7, HDLBP, TSC22D1,
MAP2K5, ARPP19, ZNF609, SETD2, SSH1, CARD10, LAT2, TMEFF1, SNX16, ACVR1B, IAPP, SLC5A2, FAM215A, CLCNKB, ALOX15, KRT36, IGFBP3, GUCY2D, MAP2K1, LINC00652, IFT27, CLCN5, EDC4, RPA4, BHLHE40,
TRIP11, COL9A2, BLCAP, CBX8, LYZ, PIGV, DENND2D, SLC1A2, PRR14L, APC, SLC6A11, PPIEL, CSNK2A2, CCDC28A, SAMD4B, NR4A1, TJP3, WASL, RARG, CNOT8, PLA2G10, CLUHP3, CYRIB, CD209, VPS13C,
COX5A, ITIH4, ACP1, CRYBB1, HMOX1, HAUS2, EP300, INPPL1, CADPS2, GAB1, MIA2, CACNG2, GOSR1, MYO10, DKFZP434A062, VPS13D, SSX3, IGHMBP2, ZNF629, RANBP10, TRIM23, MAP1LC3B, PLA2G4C, CLCN6, RHD,
BANP, NGLY1, JMJD6, RANBP9, ATP5MG, NXPH3, NEUROD2, RSL24D1, HDAC11, AIRE, CHN1, SLC9A3, OR11A1, POLR1C, BEST2, KLK1, PDK2, DIO3, EPO, FRMD4A, SAP30L-AS1, CELP, NUP160, BMPR2, TRIM10,
CIC, GABRA2, AFDN, GBX1, ASB1, MICU1, MAT2B, ADISSP, CD84, PTPN11, MSMO1, ACTR5, CCDC93, MRPL39, RGL1, SLC9A2, BTBD18, RCC1, NASP, MAST2, GID8, DUSP21, ABL1, DNAAF8, OR7E156P,
UBR2, DNAI7, PLXNB1, SIRT1, RERE, KIF17, AHR, SNRNP35, SAFB, MECP2, PPEF1, CRYBB2P1, DENND6B, CPLANE2, MUC6, AMH, ZNF467, ZNF160, TRAF3IP2, RUVBL1, UBXN2B, TBCA, BCL2L2, PPP6R2, C1orf216,
CCDC69, REM1, IER3, TBC1D8B, PCDH8, MMP1, PIEZO1, IL12RB2, N4BP2L2-IT2, SLC35A1, TFIP11, TSGA10, CSRNP3, S100A8, LOC100507424, FLJ42627, GNA15, GPR12, MAST1, KDM7A, MYO16, ABCC9, SACM1L, GRPEL1, CCN2,
RDH5, SNHG3, DRC11, KCTD14, SPINK4, BAZ2B, GTF2IRD1, LRP2BP, CDK5RAP1, KRTAP1-1, ANGEL1, ACOT11, MOGAT2, LOC100131532, DYRK1B, PPM1F, ST14, VAV3, DOT1L, IL23A, CFAP46, NUDT13, CNKSR2, NR2E1, TJP1,
MRPS33, AGRP, ENOX2, CNBP, WASF1, DSC1, GRID2, RAB40AL, BICRA, ENPP1, CRIP1, NIPAL2, VPS26A, CD4, SND1-IT1, GAPDHS, PTCD2, SLC22A11, CBLB, WNT3, UQCC1, PPIL2, PRY, RNF32, RLBP1,
KCNE1, PHB1, TUBB4A, ST3GAL6, KLF5, TBR1, HTR3B, KLF6, DEDD, OSTF1, DNALI1, MOSPD1, STK25, SPARC, DLG2, LMTK2, ARHGAP26, IL12A, CLN8, AVIL, PCDHGA10, SBF1, PGS1, FBXO28, EDC3,
LARP1, RNF138, CSNK1E, BTBD8, FOSL2, SKIC8, SH3BP5, STAT2, CAPN9, SLC20A2, SNX1, PRPF6, ZFP36, CRX, WDR19, GPRC5D, DDO, TBC1D2B, DNAH3, LOC284244, FOS, RETSAT, XKR8, MAP3K13, PPCDC

Down-regulated or lower (300):
RCAN3, LRFN3, SMG7-AS1, KCNA5, PCDHB8, GDNF, CYP2A7P1, NEUROG2, SPAG11A, PRKACG, ITGA4, UBR5, GSTP1, CHRM2, GTF3C1, LIMS2, HOXD12, NRL, AURKA, CASS4, SLC4A7, NRTN, ARID3A, NUDT18, CD180,
EYA3, IL4, YIPF1, RPL6, RPL7, KIAA0040, QSER1, IFNG, GNRH2, NABP1, H2AP, FAM162A, JMJD7, TTTY15, MAP1LC3C, VPS54, SNTG2, AFF3, CAMKK2, ZBED1, GABRA3, ATXN10, FAM120C, CTCF, ADRB3,
GABRG3, INSL6, RPS12, PPM1B, SLC24A2, LOC51145, THNSL2, PSD, LBX1, BMP3, NUP85, SNTA1, HTR4, CNN2, IGHA1, TNP2, VPS45, SLC22A17, RPLP1, MFF, ABCD2, MAFK, MTMR3, IGHG1, MYOZ1,
LOC100129250, CLDN14, GNLY, SMG6, DYNLT1, XPA, B4GALT7, RMI1, CCNB1, ZC3H11A, TRGV5, KLF12, DNAJC13, CENPN, GLI2, TCEA1, ADRA1D, PSMB6, PCDHB1, MAP3K12, BCL2, EPB41L4A-DT, HCFC2, TMEM50A, NKX3-1,
CCDC134, TAF6L, ATP5IF1, VARS1, SPDL1, MYRF, TMSB4Y, SIM1, PRF1, LOC100294145, NPPC, HMGN2, DSCC1, ZFP64, SRSF5, ZNF79, CST8, SLC66A3, CENPO, CHRNG, TIMM9, CPSF4, KHNYN, JAK3, PPP4R4,
ADAM18, PKD2L1, SCNN1D, TSSK2, LOC100507630, ZNF207, RASA3, YBX2, TAS2R8, SIGLEC6, GRIP1, MEGF6, NXPH4, SEMG2, ZNF764, ASPSCR1, RRP9, SLC35F2, CDC27, ASMT, PUM2, ZNF385D, ARMCX4, RANBP17, INTS3,
CD40LG, ZBTB7C, CROT, OR2B6, SMCHD1, KCNJ14, DCAF17, HJURP, FAM20B, FBXL5, NTN3, ELK4, TOMM70, PRRG2, SHCBP1, NIN, INSR, GFER, GYS1, PRAMEF10, ABCB8, PRO2012, FGF5, SGCB, LMAN1L,
AURKC, TRDMT1, ZP2, SKA1, CRYBB2, RAD51, GPS1, SEMG1, POLA2, CORO1B, FGF23, KIAA0509, LYPD1, SPATA31C2, GNAI2, GPR37L1, KIAA0319, HABP4, HEXA-AS1, H2AZ2, KCNQ2, POMT2, BIN3, TNFSF18, SLC16A8,
NPY6RP, PRKN, H2BC13, OAZ3, RALB, TP53AIP1, CALY, CHMP1A, EEF1E1, MON2, DMC1, SRPX2, TBL1Y, NPHP1, MLL4, ROM1, MRPL20, CPLANE1, LDHAL6B, ERO1A, SETD4, MYH15, HTR7P1, PUF60, HOXD11,
GLRA1, KLHL1, TDRD1, CDC25C, B4GALT1, SLC25A42, EMC1, MYT1, TAS2R7, AVP, SLC39A2, THPO, PTPA, CD80, PREX2, KIF4A, KCNK10, ZNF639, CACNG5, DZIP3, ADORA1, UFSP2, ZNF174, NOP14-AS1, GBX2,
TRBV10-2, HTN1, NOS1AP, DKK3, NUCB2, FMO6P, ITGB5, CCT6A, EEF2KMT, C11orf21, MRPS18C, EXOG, CEACAM3, LDHB, BIRC7, LOC100287590, AKR1B1, MYO15B, XCR1, IDUA, MPPED1, ADRB1, NCR3, NPEPL1, GSTCD,
OXCT1, FOXA1, BUB1, TMED10, ZIC4, FGF18, ABCC4, ARID3B, OR2J2, FUBP1, OSTM1, ZC4H2, KCNV2, TBX5, KIR2DS1, PBOV1, ANAPC13, SDHB, DPH5, ATP2C1, OR52A1, JPH2, RASA1, OR1F1, TBXAS1

Gene list: GPR64 knockdown 96h PC3
